Organism: Homo sapiens
Source: Harmonizome dataset LINCS L1000 CMAP CRISPR Knockout Consensus Signatures
Set type: gene perturbation
Association: gene-gene associations by differential expression of gene A following perturbation of gene B
Measurement: gene expression by L1000 assay

Increased expression (250):
RGCC H1-10 GABRP C7 ARG2 CRISP3 MME BIRC5 ACTG2 MYH10 SIRT3 SNCA CEACAM6 BPHL DLST H1-0 IFRD2 ALDH1A3 GJA1 POLR2D LYZ PITX1 SLC6A8 AOC3 SMARCD2
NQO2 ANXA3 NEBL CDC42 EIF5A ALDOB CASP10 DCXR LTA4H E2F2 LCN2 AZGP1 SERPINB5 CHKB ADA VNN1 FHL1 ARRB2 SCNN1A MSLN SLC6A14 SORBS1 OLFM4 PRUNE2 TUBA1A
PGD MEIS2 CPE CAV1 U2AF1 CIAO3 RPS5 FXYD6 RNASEH2A FABP4 TUBB2A GAS1 COL4A6 RAB25 MUC5AC SRC MSMB OAT MGP IMPDH2 NCAPD2 CAMP MYBL2 DEPP1 FUS
IGFBP2 COG7 SRSF7 PXDN LMNB1 APEX1 ADGRG6 GSTA1 APOA1 S100A12 KRT15 PIMREG CX3CL1 PHLDA1 SPRR3 DPYSL3 ID4 ALDH5A1 AURKB GMDS PDLIM3 HNRNPA0 TMSB15A ACTB EIF4A1
ACP3 CEACAM5 LPAR6 OAZ1 DNTT CAPZB ORC1 MZB1 CCNB2 CAV2 EPCAM MTHFD1 RPIA PRPSAP1 PRMT1 PPP3CB SNX17 CXCL12 CDC25B VWF FUT1 IGLL1 CARHSP1 MMP10 SRSF4
HNRNPF ID1 KRT13 NTS NARF CHRDL1 EEF2 PPP1CC ACD ANXA6 DEFA4 RPS9 SERPINB9 KLK2 ACTA2 CDCA3 TCF21 DLGAP5 FOXC1 SERPINB3 TBC1D16 SET LTF SERPINA5 CYP3A5
RPL3 FCN1 HMGN4 LSM2 KLK11 IFITM3 ELF3 CIRBP MUC16 MARCO PRKD1 CHIT1 YBX3 FGFR3 GLO1 CNN1 IVNS1ABP NOP53 RXYLT1 ZNF232 TPM4 PLPP3 AKR1A1 SV2A SIVA1
FXYD2 RPL13 TM4SF4 EIF3L PCBP2 ESPL1 MYO5C ASH2L PYGB VPREB3 GCHFR AEBP1 HAGH EHMT2 RAC3 WFDC1 ADD3 SLCO4A1 SDC1 RPL14 ASRGL1 PRPF19 KRT19 CCDC85B HOXB2
RFNG PDGFRA EIF4EBP1 TFPI ANP32A EDN1 BPI KLK3 RBM3 LAPTM5 PHB2 PSMC3 SERPINB6 FBL SPARCL1 ASF1B PTGIS TADA2A MYO1C YWHAE RNF167 TK1 KIFC1 H3-3B RARRES2
FABP6 WASHC4 SHMT1 GPD1 HLA-DQA1 RPA2 PPP3CA ATF4 KDM1A CCNA2 GYPC MEX3D PALMD HAUS4 ADIPOQ PFDN6 EPS8L2 CHST15 LOXL1 NELFE ANKS1B C1QBP DHTKD1 TRMT5 AKR1B10

Decreased expression (250):
HSPA1A, IFIT1, IFI44L, TCTA, MX1, CXCL8, ISG15, CXCL14, IFIT3, SLC30A1, STC1, ATP8A1, SLC75A1, MXRA5, MX2, CADM1, PFDN4, LIMCH1, IFI27, IFIT2, POSTN, SPP1, TENT5A, HSPA2, LY96,
ADCY7, TXNDC9, TPBG, SLC7A11, HERC6, FNDC3B, LAMP5, HOXC10, TFPI2, LSM5, IFI6, HSPB8, SATB2, TNFAIP6, SLC26A3, PDGFD, CCN3, MIR22HG, COQ10B, ABCA1, MLLT3, SLC35D1, KCNJ15, GRIA2, MS4A12,
HOMER1, PAK1, MEF2C, DCLK1, GOLIM4, IFIT5, MBNL2, OAS1, HDAC9, GPR137B, DYNLL1, RIGI, ACBD3, DOCK9, IFIH1, PIGG, DDX60, SLC25A13, SLC20A1, GPR183, IKBKE, TGFBI, CEP170, LAMC1, ASS1,
JUNB, RELB, LOC283683, EGR1, NOTCH2NLA, SCGB2A2, LIPG, SLC7A5, IFI44, DNAJB9, ATP2B1, EGR3, ZG16, MGAT2, MOB4, DKK1, CRABP1, PTS, PDLIM4, HTATIP2, MET, GOLGA8H, LY6E, IL6R, CLEC2B,
GADD45A, IRF7, CA12, EXPH5, ITM2A, FRY, RGS1, DDX10, OAS2, TIPARP, FGF1, MCTP1, SLC26A2, TMEM87A, SCG5, SACS, MYBPC1, NT5E, S100A10, FTH1, ABCC4, PLPPR4, GCLM, AQP8, MICAL2,
XAF1, CYP27B1, KIF1A, CLPX, CST6, LYST, SGCB, LRP8, RAI14, EGLN1, PANX1, TFF3, ST3GAL5, SC5D, LPAR1, SECISBP2L, LAMP3, NIBAN1, IPCEF1, TSPO, MYC, RBM15, CDK17, SLC38A1, SPEN,
TNFAIP3, CPVL, ATP5MJ, HERPUD1, TSPAN8, IDS, GRAMD2B, UBE4A, P4HA2, MFAP3L, ADAM8, BEX3, TRIM36, ZEB2, TUFT1, TXN, LRP12, KCNJ2, HSD17B2, ZNF586, SLC35G2, IER5, H2BC12, FAT1, SYNJ1,
OLFML2A, SPTAN1, NEO1, HMOX1, TYROBP, QPRT, RNF6, SLC31A2, CLCN4, SIK1, FOSL2, PHACTR2, GAPVD1, GALC, HAUS3, DNAJC3, DHRS2, APLP2, NPC1, TMED5, AIM2, HSPA6, DUSP2, EFR3A, RNASE1,
UBQLN2, RGS2, OLFM1, MLLT11, ITGAV, TEX10, ZBTB43, ADCY9, LGALS8, RSAD2, RPS6KA3, NNMT, SIK3, PHF20L1, ANKRD12, EVI2A, RNF4, CAPN3, AKAP8, GOLGA8A, MYOT, ZNF148, RSF1, PMAIP1, TIMM8B,
ABHD3, F13A1, CEP350, ZBTB18, MRPS30, SPAG9, PARP12, PHTF2, DEGS1, RAB9A, IGF1R, SLC19A2, CHN2, FRYL, MED1, CNOT4, CGRRF1, AKR1B1, SSX1, COMT, GSK3B, NAV3, AVL9, NR4A2, BACE1

Gene list: ITGB2
integrin, beta 2 (complement component 3 receptor 3 and 4 subunit). This gene encodes an integrin beta chain, which combines with multiple different alpha chains to form different integrin heterodimers. Integrins are integral cell-surface proteins that participate in cell adhesion as well as cell-surface mediated signalling. The encoded protein plays an important role in immune response and defects in this gene cause leukocyte adhesion deficiency. Alternative splicing results in multiple transcript variants. [provided by RefSeq, Dec 2014] (NCBI Entrez Gene Database, 3689)
Link: https://ncbi.nlm.nih.gov/gene/3689
